Set: nialamide-4525
Species: Homo sapiens
Database: Harmonizome dataset CMAP Signatures of Differentially Expressed Genes for Small Molecules
Set type: small molecule perturbation
Association: gene-small molecule associations by differential expression of gene following small molecule perturbation
Measurement: gene expression by microarray

Increased expression (100):
- NCAM2 (neural cell adhesion molecule 2)
- VAMP2 (vesicle associated membrane protein 2)
- PAOX (polyamine oxidase)
- MEF2D (myocyte enhancer factor 2D)
- ACOT11 (acyl-CoA thioesterase 11)
- CST4 (cystatin S)
- IL1R1 (interleukin 1 receptor type 1)
- TRIM29 (tripartite motif containing 29)
- BICD1 (BICD cargo adaptor 1)
- VAMP1 (vesicle associated membrane protein 1)
- PDE4C (phosphodiesterase 4C)
- CYP2W1 (cytochrome P450 family 2 subfamily W member 1)
- GSK3A (glycogen synthase kinase 3 alpha)
- SNCA (synuclein alpha)
- PDE3B (phosphodiesterase 3B)
- TONSL (tonsoku like, DNA repair protein)
- SNRPN (small nuclear ribonucleoprotein polypeptide N)
- KCNJ12 (potassium inwardly rectifying channel subfamily J member 12)
- CDKN1C (cyclin dependent kinase inhibitor 1C)
- PDIA2 (protein disulfide isomerase family A member 2)
- SP1 (Sp1 transcription factor)
- AKT3 (AKT serine/threonine kinase 3)
- CISH (cytokine inducible SH2 containing protein)
- SCN11A (sodium voltage-gated channel alpha subunit 11)
- EFR3B (EFR3 homolog B)
- VCAN (versican)
- KHDRBS2 (KH RNA binding domain containing, signal transduction associated 2)
- LRP1 (LDL receptor related protein 1)
- ITGA2B (integrin subunit alpha 2b)
- SPOCK3 (SPARC (osteonectin), cwcv and kazal like domains proteoglycan 3)
- BATF (basic leucine zipper ATF-like transcription factor)
- PIWIL2 (piwi like RNA-mediated gene silencing 2)
- KIF5C (kinesin family member 5C)
- LEFTY1 (left-right determination factor 1)
- ENOX2 (ecto-NOX disulfide-thiol exchanger 2)
- IL33R (interleukin 33 receptor)
- FLJ11292
- ELAC2 (elaC ribonuclease Z 2)
- PIK3R4 (phosphoinositide-3-kinase regulatory subunit 4)
- MYCNOS (MYCN opposite strand)
- HSD17B6 (hydroxysteroid 17-beta dehydrogenase 6)
- ESRRG (estrogen related receptor gamma)
- AKR1C2 (aldo-keto reductase family 1 member C2)
- PGF (placental growth factor)
- TADA3 (transcriptional adaptor 3)
- FGF5 (fibroblast growth factor 5)
- ITGA8 (integrin subunit alpha 8)
- NCR2 (natural cytotoxicity triggering receptor 2)
- SNAPC4 (small nuclear RNA activating complex polypeptide 4)
- CYP2A6 (cytochrome P450 family 2 subfamily A member 6)
- TFAP4 (transcription factor AP-4)
- FCAR (Fc alpha receptor)
- C14orf93 (chromosome 14 open reading frame 93)
- PTP4A3 (protein tyrosine phosphatase 4A3)
- ACOX3 (acyl-CoA oxidase 3, pristanoyl)
- RBM12B-AS1 (RBM12B antisense RNA 1)
- NIPSNAP3B (nipsnap homolog 3B)
- NRL (neural retina leucine zipper)
- WAS (WASP actin nucleation promoting factor)
- CTDSPL (CTD small phosphatase like)
- RASA3 (RAS p21 protein activator 3)
- CLCN7 (Cl-/H+ antiporter 7)
- F5 (coagulation factor V)
- PDGFRB (platelet derived growth factor receptor beta)
- ATP6V0A2 (ATPase H+ transporting V0 subunit a2)
- RAB6A (RAB6A, member RAS oncogene family)
- HPS1 (HPS1 biogenesis of lysosomal organelles complex 3 subunit 1)
- CEMP1 (cementum protein 1)
- IFFO1 (intermediate filament family orphan 1)
- HEMK1 (HemK methyltransferase 1, mitochondrial release factors N(5)-glutamine)
- RAP1GAP (RAP1 GTPase activating protein)
- AGT (angiotensinogen)
- LRP4 (LDL receptor related protein 4)
- MRPL41 (mitochondrial ribosomal protein L41)
- FOXL1 (forkhead box L1)
- FAM13C (family with sequence similarity 13 member C)
- GMPR (guanosine monophosphate reductase)
- TLL2 (tolloid like 2)
- PPP4R4 (protein phosphatase 4 regulatory subunit 4)
- GADD45GIP1 (GADD45G interacting protein 1)
- CBLIF (cobalamin binding intrinsic factor)
- LY9 (lymphocyte antigen 9)
- RGS12 (regulator of G protein signaling 12)
- SLC16A3 (solute carrier family 16 member 3)
- DLX2 (distal-less homeobox 2)
- RGS6 (regulator of G protein signaling 6)
- TBCD (tubulin folding cofactor D)
- PRKACG (protein kinase cAMP-activated catalytic subunit gamma)
- EMID1 (EMI domain containing 1)
- XAF1 (XIAP associated factor 1)
- PRLR (prolactin receptor)
- MYOC (myocilin)
- ICA1 (islet cell autoantigen 1)
- SEMA4D (semaphorin 4D)
- COL1A2 (collagen type I alpha 2 chain)
- SLC48A1 (solute carrier family 48 member 1)
- CACNA1G (calcium voltage-gated channel subunit alpha1 G)
- TRD (T cell receptor delta locus)
- MON2 (MON2 regulator of endosome-to-Golgi trafficking)
- PDPR (pyruvate dehydrogenase phosphatase regulatory subunit)

Decreased expression (100):
- RAB3A (RAB3A, member RAS oncogene family)
- RARS1 (arginyl-tRNA synthetase 1)
- FOXN2 (forkhead box N2)
- H1-0 (H1.0 linker histone)
- P2RY6 (pyrimidinergic receptor P2Y6)
- CLIP4 (CAP-Gly domain containing linker protein family member 4)
- YOD1 (YOD1 deubiquitinase)
- ATXN2 (ataxin 2)
- CDK3 (cyclin dependent kinase 3)
- STK16 (serine/threonine kinase 16)
- NT5M (5',3'-nucleotidase, mitochondrial)
- KLF3 (KLF transcription factor 3)
- FBXW7 (F-box and WD repeat domain containing 7)
- CDADC1 (cytidine and dCMP deaminase domain containing 1)
- MTMR11 (myotubularin related protein 11)
- PPP2R3B (protein phosphatase 2 regulatory subunit B''beta)
- ZBTB22 (zinc finger and BTB domain containing 22)
- ZNF768 (zinc finger protein 768)
- CDC37L1 (cell division cycle 37 like 1, HSP90 cochaperone)
- USP19 (ubiquitin specific peptidase 19)
- POM121 (POM121 transmembrane nucleoporin)
- CLCN5 (Cl-/H+ antiporter 5)
- TMEM132A (transmembrane protein 132A)
- ASH1L (ASH1 like histone lysine methyltransferase)
- PRELID3A (PRELI domain containing 3A)
- HOXA7 (homeobox A7)
- SNAPC2 (small nuclear RNA activating complex polypeptide 2)
- CCNA1 (cyclin A1)
- CYP27A1 (cytochrome P450 family 27 subfamily A member 1)
- CUZD1 (CUB and zona pellucida like domains 1)
- FAM53B (family with sequence similarity 53 member B)
- SPRYD7 (SPRY domain containing 7)
- TAF15 (TATA-box binding protein associated factor 15)
- ACAD10 (acyl-CoA dehydrogenase family member 10)
- ANXA2P3 (annexin A2 pseudogene 3)
- TRAPPC13 (trafficking protein particle complex subunit 13)
- BTF3P12 (basic transcription factor 3 pseudogene 12)
- CPPED1 (calcineurin like phosphoesterase domain containing 1)
- NPM3 (nucleophosmin/nucleoplasmin 3)
- HYMAI (hydatidiform mole associated and imprinted)
- SLC25A10 (solute carrier family 25 member 10)
- NBEAL2 (neurobeachin like 2)
- H2BC17 (H2B clustered histone 17)
- CEMIP2 (cell migration inducing hyaluronidase 2)
- GNA14 (G protein subunit alpha 14)
- SLC46A3 (solute carrier family 46 member 3)
- NFKBIL1 (NFKB inhibitor like 1)
- H4C5 (H4 clustered histone 5)
- SEC14L2 (SEC14 like lipid binding 2)
- IREB2 (iron responsive element binding protein 2)
- PARM1 (prostate androgen-regulated mucin-like protein 1)
- EFNB1 (ephrin B1)
- SCIN (scinderin)
- ERCC2 (ERCC excision repair 2, TFIIH core complex helicase subunit)
- RIN1 (Ras and Rab interactor 1)
- RNF122 (ring finger protein 122)
- SLC39A7 (solute carrier family 39 member 7)
- GUCY1B2 (guanylate cyclase 1 soluble subunit beta 2 (pseudogene))
- RCBTB2 (RCC1 and BTB domain containing protein 2)
- ZMAT3 (zinc finger matrin-type 3)
- WDR33 (WD repeat domain 33)
- FAAP100 (FA core complex associated protein 100)
- ACBD4 (acyl-CoA binding domain containing 4)
- CPED1 (cadherin like and PC-esterase domain containing 1)
- STAG3 (STAG3 cohesin complex component)
- CORO1A (coronin 1A)
- PRSS8 (serine protease 8)
- SETMAR (SET and mariner transposase domain methyltransferase)
- NDP (norrin cystine knot growth factor NDP)
- PDE6C (phosphodiesterase 6C)
- TOLLIP (toll interacting protein)
- SYT17 (synaptotagmin 17)
- KIFC1 (kinesin family member C1)
- BAAT (bile acid-CoA:amino acid N-acyltransferase)
- PPIP5K1 (diphosphoinositol pentakisphosphate kinase 1)
- C1orf35 (chromosome 1 open reading frame 35)
- INF2 (inverted formin 2)
- ZNF442 (zinc finger protein 442)
- PAIP2B (poly(A) binding protein interacting protein 2B)
- KRT6A (keratin 6A)
- CPNE7 (copine 7)
- ZBTB44 (zinc finger and BTB domain containing 44)
- NXPH4 (neurexophilin 4)
- PPP4R3B (protein phosphatase 4 regulatory subunit 3B)
- KRT8P12 (keratin 8 pseudogene 12)
- TMEM62 (transmembrane protein 62)
- PID1 (phosphotyrosine interaction domain containing 1)
- FKBP10 (FKBP prolyl isomerase 10)
- LMNB1 (lamin B1)
- EFNA3 (ephrin A3)
- KMT5A (lysine methyltransferase 5A)
- SLC16A10 (solute carrier family 16 member 10)
- TRAPPC6A (trafficking protein particle complex subunit 6A)
- TNFRSF8 (TNF receptor superfamily member 8)
- GLS2 (glutaminase 2)
- TEP1 (telomerase associated protein 1)
- UGT8 (UDP glycosyltransferase 8)
- RAB33B (RAB33B, member RAS oncogene family)
- RASSF8 (Ras association domain family member 8)
- IKZF5 (IKAROS family zinc finger 5)
